Gene list: CRCGN014_HEPG2_24H:C13
Species: Homo sapiens
Database: Harmonizome dataset Carcinogenome Chemical Perturbation Carcinogenicity Signatures
Description: UnTrt perturbation at 24 h in HEPG2 (Carcinogenome)
Set type: small molecule perturbation
Association: gene-small molecule perturbation associations by differential expression of gene following small molecule perturbation
Measurement: gene expression by L1000 assay

Increased expression (47):
C2CD2 CXCL2 MAP7 STK10 HERC6 RELB PLS1 ST3GAL5 GSTZ1 NANOS3 INPP4B DENND2D MYBL2 NUDT9 LCN2 MYLK CCNF E2F2 ABHD6 ABCC5 PRKCH SNAP25 UBQLN2 CARMIL1 NR3C1
IKZF1 MTA2 KCNK1 CASP2 RXYLT1 WWC3 GPATCH8 CEPT1 PNKP TIAM1 KDM5A HERC5 HLA-DRA CTNNB1 GMPS SATB1 AGL MDC1 FZD7 MOGAT1 CD244 PKDREJ

Decreased expression (30):
- LDHD (lactate dehydrogenase D)
- PEG10 (paternally expressed 10)
- TLCD3A (TLC domain containing 3A)
- GDF15 (growth differentiation factor 15)
- DSG2 (desmoglein 2)
- ITGAE (integrin subunit alpha E)
- DNAJA3 (DnaJ heat shock protein family (Hsp40) member A3)
- MRPS2 (mitochondrial ribosomal protein S2)
- TUBB6 (tubulin beta 6 class V)
- ITFG1 (integrin alpha FG-GAP repeat containing 1)
- OXA1L (OXA1L mitochondrial inner membrane insertase)
- GADD45A (growth arrest and DNA damage inducible alpha)
- PTPRK (protein tyrosine phosphatase receptor type K)
- THAP11 (THAP domain containing 11)
- CDKN1B (cyclin dependent kinase inhibitor 1B)
- GNA11 (G protein subunit alpha 11)
- CHMP4B (charged multivesicular body protein 4B)
- CASP7 (caspase 7)
- GOLT1B (golgi transport 1B)
- CNDP2 (carnosine dipeptidase 2)
- TLR4 (toll like receptor 4)
- HACD3 (3-hydroxyacyl-CoA dehydratase 3)
- GNAS (GNAS complex locus)
- NVL (nuclear VCP like)
- TLE5 (TLE family member 5, transcriptional modulator)
- DNAJB6 (DnaJ heat shock protein family (Hsp40) member B6)
- CHIC2 (cysteine rich hydrophobic domain 2)
- CYREN (cell cycle regulator of NHEJ)
- COX5A (cytochrome c oxidase subunit 5A)
- LSM5 (LSM5 homolog, U6 small nuclear RNA and mRNA degradation associated)
